Microglial Sensome Genes Up-Regulated In Old Vs Young Microglia PMID24162652
Mus musculus, Enrichr library HDSigDB Mouse 2021

Study: PMID:24162652
Set type: gene signatures collected for Huntington's disease research
Resource: https://www.hdinhd.org/

Genes (12):
Pilrb2, C3ar1, Cd22, Cd74, Clec7a, C5ar1, Tlr2, Mymk, Cd52, Ltf, Ccrl2, Slc16a3
